Organism: Homo sapiens
Source: Enrichr library LINCS L1000 Chem Pert
Set type: genes differentially expressed after treatment with a drug or compound
Resource: https://clue.io/

Up-regulated or higher (130):
ABCC6, ABCC8, ABR, ACO2, ACTB, ADA, ADAM18, ADGRL4, ADRA1A, AICDA, AK2, AKR7A2, ALDOA, AMPH, ANGPTL2, ANKFY1, ANKRA2, ANKRD34C, ANKRD36BP2, ANXA4, AP2S1, APOE, APRT, ARG2, ARHGAP28,
ARL4A, ARL6IP4, ARSD, ATP2B2, ATP2B3, ATP6V1F, AURKA, BATF, C11orf71, C2CD2L, C6orf47, CA12, CAPN9, CCDC59, CCDC7, CCDC91, CCKBR, CCND3, CD24, CD4, CDC45, CEP63, CHD8, CIAO3, CKB,
CLCA1, CLEC1B, CLEC4A, CLN5, CNOT3, CNOT8, COL2A1, COPZ2, COX7B, CPS1-IT1, CYP2A7, DCTD, DDB2, DDIT4, DGCR6L, DR1, DSG2, DYNLL1, ECH1, EFCAB11, EIF1AX, ELAC2, ELAVL2, ELSPBP1, ENC1,
EP400, EPAS1, EPB41L1, ESRRA, ETNK1, FBP1, FOXC2, FUBP1, GJB3, GNL3L, GTF2E2, HADHA, HEMK1, HROB, IFT81, IKBKE, IL16, ITGB4, ITIH4, ITPR1, KAZALD1, KCNJ16, KCNK1, KIF5C, LAMP2,
LSM14A, LYRM1, MELK, MFNG, MPIG6B, MYC, NAXD, NCOA3, NFIB, NOTCH1, NR1H2, NRCAM, NXT1, PAGR1, PRCP, PTPRF, PWP1, RAB3GAP2, RASA1, RASGRF1, RPN1, SHB, SPP1, STXBP1, THAP12,
THRA, TLCD3A, TWF2, UBE2C, ZNF287

Down-regulated or lower (103):
ADCY2 ADH5 AGL AKT1 ANGPT2 ANKRD12 AP2S1 AP3D1 APOOL ARHGAP28 ASPN ATP2A3 BAHCC1 BCL2L10 CAPRIN2 CASKIN2 CCDC15 CCL5 CD81 CDC40 CDKN2D CEP76 CEP97 CHM CHMP1B
CLN3 CPD CROCC CRTC3 CRY2 DCAF8 DDB1 DDX3X DEFB1 DEPDC1 DTL EBP EHMT1 EID1 EPS8L1 ERGIC3 FAM149B1 FAM50A FBXO11 FRMPD4 FRZB GABRR2 GCAT GDI2 GH1
GNPDA1 GPNMB H3C8 HFE HINT1 HR44 IGF2R IGFALS ILF2 INO80B JUN KIF14 KPNB1 L1CAM L1TD1 LINC01565 MTCL1 NPEPL1 NRAS NTRK2 OSBPL7 PKLR PLA2G15 POP4 PPP1R14B
PPP2R5D PTPN1 RAB15 REEP4 RGS5 RPL18 RREB1 SH3BP5 SOX11 TM4SF1 TOX4 USP6NL ZNF365 ZNF586 ZNF783 ZNF787 ZNF79 ZNF93 ZNHIT2 ZNHIT3 ZNHIT6 ZNRF4 ZP2 ZRSR2 ZSCAN12
ZSCAN16 ZYX ZZEF1

Set: CPC008 A375 6H-ncgc00185090-03-10.0
